sotalol-4079
Homo sapiens, Harmonizome dataset CMAP Signatures of Differentially Expressed Genes for Small Molecules

Set type: small molecule perturbation
Association: gene-small molecule associations by differential expression of gene following small molecule perturbation
Measurement: gene expression by microarray

Increased expression (98):
- DCAF11 (DDB1 and CUL4 associated factor 11)
- MPL (MPL proto-oncogene, thrombopoietin receptor)
- CFAP74 (cilia and flagella associated protein 74)
- RNF126P1 (ring finger protein 126 pseudogene 1)
- APP (amyloid beta precursor protein)
- CSF1R (colony stimulating factor 1 receptor)
- PRKCQ (protein kinase C theta)
- GPLD1 (glycosylphosphatidylinositol specific phospholipase D1)
- PDE4D (phosphodiesterase 4D)
- MYO1B (myosin IB)
- FLT4 (fms related receptor tyrosine kinase 4)
- H2BC13 (H2B clustered histone 13)
- TRPC2 (transient receptor potential cation channel subfamily C member 2 (pseudogene))
- ELSPBP1 (epididymal sperm binding protein 1)
- PCYT1A (phosphate cytidylyltransferase 1A, choline)
- FGF4 (fibroblast growth factor 4)
- ITGB4 (integrin subunit beta 4)
- STOML1 (stomatin like 1)
- DTNB (dystrobrevin beta)
- KCNJ13 (potassium inwardly rectifying channel subfamily J member 13)
- RIMS2 (regulating synaptic membrane exocytosis 2)
- IL32 (interleukin 32)
- ACOX1 (acyl-CoA oxidase 1)
- G3BP1 (G3BP stress granule assembly factor 1)
- CRYBG2 (crystallin beta-gamma domain containing 2)
- LRRFIP1 (LRR binding FLII interacting protein 1)
- KHK (ketohexokinase)
- NF1 (neurofibromin 1)
- IL33R (interleukin 33 receptor)
- FCAR (Fc alpha receptor)
- TFAP2B (transcription factor AP-2 beta)
- PDE12 (phosphodiesterase 12)
- ATP8A2 (ATPase phospholipid transporting 8A2)
- KCNK12 (potassium two pore domain channel subfamily K member 12)
- ZNF345 (zinc finger protein 345)
- IRX4 (iroquois homeobox 4)
- PLA2G3 (phospholipase A2 group III)
- N4BP2L2-IT2 (N4BPL2 intronic transcript 2)
- TDRD1 (tudor domain containing 1)
- IFNA8 (interferon alpha 8)
- TNFRSF4 (TNF receptor superfamily member 4)
- RNF122 (ring finger protein 122)
- RGS12 (regulator of G protein signaling 12)
- GPR37L1 (G protein-coupled receptor 37 like 1)
- COMT (catechol-O-methyltransferase)
- CATSPERG (catsper channel auxiliary subunit gamma)
- VGLL3 (vestigial like family member 3)
- HOXD1 (homeobox D1)
- ABCC3 (ATP binding cassette subfamily C member 3)
- RIN3 (Ras and Rab interactor 3)
- TBX2 (T-box transcription factor 2)
- MAU2 (MAU2 sister chromatid cohesion factor)
- ARHGAP26 (Rho GTPase activating protein 26)
- IL12RB1 (interleukin 12 receptor subunit beta 1)
- PSG4 (pregnancy specific beta-1-glycoprotein 4)
- CFAP68 (cilia and flagella associated protein 68)
- FRMD4B (FERM domain containing 4B)
- CLSTN3 (calsyntenin 3)
- MMRN1 (multimerin 1)
- CD101 (CD101 molecule)
- PML (PML nuclear body scaffold)
- HOXD13 (homeobox D13)
- HTR7 (5-hydroxytryptamine receptor 7)
- PTGDS (prostaglandin D2 synthase)
- CSRP3 (cysteine and glycine rich protein 3)
- AOAH (acyloxyacyl hydrolase)
- MAN2A2 (mannosidase alpha class 2A member 2)
- PHEX (phosphate regulating endopeptidase X-linked)
- SP110 (SP110 nuclear body protein)
- GNG4 (G protein subunit gamma 4)
- FGL2 (fibrinogen like 2)
- LINC00652 (long independently transcribed non-coding RNA 652)
- TNIK (TRAF2 and NCK interacting kinase)
- EDN2 (endothelin 2)
- PLCE1 (phospholipase C epsilon 1)
- NTNG1 (netrin G1)
- EPHA3 (EPH receptor A3)
- MYCL (MYCL proto-oncogene, bHLH transcription factor)
- KCNJ3 (potassium inwardly rectifying channel subfamily J member 3)
- SCN10A (sodium voltage-gated channel alpha subunit 10)
- ATP11A (ATPase phospholipid transporting 11A)
- PURA (purine rich element binding protein A)
- TGFBR1 (transforming growth factor beta receptor 1)
- DTNA (dystrobrevin alpha)
- PHF2 (PHD finger protein 2)
- SYK (spleen associated tyrosine kinase)
- BRINP2 (BMP/retinoic acid inducible neural specific 2)
- NCR1 (natural cytotoxicity triggering receptor 1)
- ARID4B (AT-rich interaction domain 4B)
- IDI2-AS1 (IDI2 antisense RNA 1)
- PPP1R1A (protein phosphatase 1 regulatory inhibitor subunit 1A)
- PTGDR2 (prostaglandin D2 receptor 2)
- ACTA1 (actin alpha 1, skeletal muscle)
- VPS16 (VPS16 core subunit of CORVET and HOPS complexes)
- CAMK4 (calcium/calmodulin dependent protein kinase IV)
- OGFR (opioid growth factor receptor)
- PACC1 (proton activated chloride channel 1)
- PRR5 (proline rich 5)

Decreased expression (99):
LMO2, NDE1, FBXO22, FBXO31, JCAD, RIBC2, KCNS1, SPATA2L, MDFI, GPC3, CCT6B, CRISPLD2, SLC67A1, KANSL1L, PPL, MMP2, WNT10B, SLC12A9, ZNF230, SYT17, STAG3L4, RPL23AP32, VPS50, LOC202181, TAGLN3,
MYLK, KLF1, S1PR1, MTCP1, TAF4B, HSPA1L, BSPRY, THSD4, ACTMAP, LPAR4, IFT140, IBA57, NT5M, ZNF268, GLS2, SCUBE3, PITPNM1, RBFOX1, BAGE, ASB7, NINJ1, NAA80, ZNF768, ALPK1, PRSS22,
GRTP1, BMP10, OR12D2, TMEM120B, CNN1, CTC1, NPDC1, SYTL2, LIME1, ETS1, BTF3P11, ZNF816, ZSCAN2, SLC18A2, ELP6, IFI6, IRF2BP1, PLXNB3, ADAM23, P2RY1, ATPAF2, PDK4, EXOC6B, PARP3, OSBP2,
PCDHA5, GMPR, POM121, DAGLA, RPAP1, HOXA4, WDR25, PTGS2, ARHGAP10, TMEM209, CFAP69, OXCT2, ATP8B2, CD68, YY2, AKR1B10, DLK2, SCARA3, LUM, LHPP, CILK1, RPH3AL, ZNF675, TNFRSF14
